Organism: Homo sapiens
Source: Enrichr library LINCS L1000 Chem Pert
Set type: genes differentially expressed after treatment with a drug or compound
Resource: https://clue.io/

Up-regulated or higher (119):
AASS, ABCA4, ACTG1, ADCY2, ADCYAP1, ADD3, ADH5, ADRA1A, ALDOB, ALG12, AMDHD2, AOX1, APBB2, ARHGAP28, ASMTL, ASRGL1, ATP11B, AURKA, AVIL, BAG4, BAHCC1, BBLN, BNC2, C11ORF48, C1orf56,
C2CD5, C2orf68, C5, CAPG, CARD10, CARMIL1, CASKIN2, CBLL1, CCDC144A, CCL25, CCR9, CD40, CD81, CDH3, CDHR1, CEP68, CEP76, CFH, CHN2, CHST5, CLN3, CLU, CNPPD1, COL8A2, CPD,
CYLD, CYP2J2, CYP2W1, DCAF10, DICER1, DNAI2, DPM2, DUSP26, EI24, ENDOU, ENSA, EP300, EPN2, EPS8, ERAP1, ERGIC3, ERLIN1, ESR1, FAM13B, FAM50A, FBXL12, FDFT1, FOXF1, FRS3, GAPDH,
GDI2, GRID2, GUF1, HCRTR2, HDAC1, HEMK1, HSD17B11, IFNA2, IL16, IMPDH1, INVS, ITGA4, KANSL1L, KAZN, KCND3, KIRREL1, KRT5, MAGOHB, MAIP1, MBNL2, MIA2, MISP, MVB12B, NOC2L, NOP14-AS1,
NOX1, PKP3, PLCE1, PLS1, POLE2, PRKAG2, PTK2B, RASGRF1, RNF34, RPA2, RPAP1, SH3BP5, SMNDC1, SYNGR3, TMEM258, TNK2, TRIM13, USP14, ZWINT

Down-regulated or lower (35):
- ASGR2 (asialoglycoprotein receptor 2)
- SNTB2 (syntrophin beta 2)
- EGFR (epidermal growth factor receptor)
- CENPA (centromere protein A)
- ASB8 (ankyrin repeat and SOCS box containing 8)
- BZW1 (basic leucine zipper and W2 domains 1)
- DNPH1 (2'-deoxynucleoside 5'-phosphate N-hydrolase 1)
- CA12 (carbonic anhydrase 12)
- PGRMC1 (progesterone receptor membrane component 1)
- DUSP3 (dual specificity phosphatase 3)
- COPB2 (coat protein complex I subunit beta 2)
- IARS2 (isoleucyl-tRNA synthetase 2, mitochondrial)
- SLC38A6 (solute carrier family 38 member 6)
- CNIH1 (cornichon family member 1)
- DPY19L2P2 (DPY19L2 pseudogene 2)
- IL27RA (interleukin 27 receptor subunit alpha)
- CBFA2T2 (CBFA2/RUNX1 partner transcriptional co-repressor 2)
- SLC30A10 (solute carrier family 30 member 10)
- BABAM2 (BRISC and BRCA1 A complex member 2)
- DYRK1A (dual specificity tyrosine phosphorylation regulated kinase 1A)
- SPINK2 (serine peptidase inhibitor Kazal type 2)
- ATRX (ATRX chromatin remodeler)
- NQO2 (N-ribosyldihydronicotinamide:quinone dehydrogenase 2)
- PLXNA1 (plexin A1)
- NIBAN1 (niban apoptosis regulator 1)
- CTNNA1 (catenin alpha 1)
- DAXX (death domain associated protein)
- SRPK3 (SRSF protein kinase 3)
- STAT5B (signal transducer and activator of transcription 5B)
- ESRRA (estrogen related receptor alpha)
- SIKE1 (suppressor of IKBKE 1)
- RPN1 (ribophorin I)
- SEC61A2 (SEC61 translocon subunit alpha 2)
- HROB (homologous recombination factor with OB-fold)
- CDC42 (cell division cycle 42)

Gene set: CPC006 MCF7 6H-ski ii-40.0
